Organism: Homo sapiens
Source: Harmonizome dataset Tahoe Therapeutics Tahoe 100M Perturbation Atlas
Set type: drug perturbation
Association: gene-drug perturbation associations by differential expression of gene following drug perturbation
Measurement: gene expression by RNA-seq

Increased expression (100):
- HSP90AA1 (heat shock protein 90 alpha family class A member 1)
- AREG (amphiregulin)
- SMC4 (structural maintenance of chromosomes 4)
- NLGN1 (neuroligin 1)
- TUBA1B (tubulin alpha 1b)
- RTN4 (reticulon 4)
- HSP90AB1 (heat shock protein 90 alpha family class B member 1)
- TPI1 (triosephosphate isomerase 1)
- PFN1 (profilin 1)
- TOP2A (DNA topoisomerase II alpha)
- SFPQ (splicing factor proline and glutamine rich)
- PSMA7 (proteasome 20S subunit alpha 7)
- RRM2 (ribonucleotide reductase regulatory subunit M2)
- CALM1 (calmodulin 1)
- PTMS (parathymosin)
- CIP2A (cellular inhibitor of PP2A)
- RPS12 (ribosomal protein S12)
- SON (SON DNA and RNA binding protein)
- C6orf62 (chromosome 6 open reading frame 62)
- PRRC2C (proline rich coiled-coil 2C)
- WDR43 (WD repeat domain 43)
- OLR1 (oxidized low density lipoprotein receptor 1)
- POTEF (POTE ankyrin domain family member F)
- OSBPL8 (oxysterol binding protein like 8)
- ASPM (assembly factor for spindle microtubules)
- EGR1 (early growth response 1)
- EIF4G1 (eukaryotic translation initiation factor 4 gamma 1)
- LDHA (lactate dehydrogenase A)
- TRIO (trio Rho guanine nucleotide exchange factor)
- SET (SET nuclear proto-oncogene)
- SRRM2 (serine/arginine repetitive matrix 2)
- CENPE (centromere protein E)
- RPS3 (ribosomal protein S3)
- MYADM (myeloid associated differentiation marker)
- KIF18A (kinesin family member 18A)
- PSMD11 (proteasome 26S subunit, non-ATPase 11)
- SYNE2 (spectrin repeat containing nuclear envelope protein 2)
- YBX3 (Y-box binding protein 3)
- NCAPG2 (non-SMC condensin II complex subunit G2)
- NDC80 (NDC80 kinetochore complex component)
- TMEM41B (transmembrane protein 41B)
- CCNL1 (cyclin L1)
- ENO1 (enolase 1)
- EDN1 (endothelin 1)
- DIAPH3 (diaphanous related formin 3)
- CBX3 (chromobox 3)
- SMC3 (structural maintenance of chromosomes 3)
- PCBP2 (poly(rC) binding protein 2)
- DNAJC10 (DnaJ heat shock protein family (Hsp40) member C10)
- STAT1 (signal transducer and activator of transcription 1)
- MBNL1 (muscleblind like splicing regulator 1)
- TRA2B (transformer 2 beta homolog)
- HNRNPH1 (heterogeneous nuclear ribonucleoprotein H1)
- EIF5 (eukaryotic translation initiation factor 5)
- KIF4A (kinesin family member 4A)
- ID3 (inhibitor of DNA binding 3)
- SRSF11 (serine and arginine rich splicing factor 11)
- KIF2C (kinesin family member 2C)
- TUBA1C (tubulin alpha 1c)
- CCN2 (cellular communication network factor 2)
- UAP1 (UDP-N-acetylglucosamine pyrophosphorylase 1)
- NAP1L1 (nucleosome assembly protein 1 like 1)
- KIF11 (kinesin family member 11)
- SREK1 (splicing regulatory glutamic acid and lysine rich protein 1)
- HNRNPM (heterogeneous nuclear ribonucleoprotein M)
- CALR (calreticulin)
- CTNNB1 (catenin beta 1)
- ARID1B (AT-rich interaction domain 1B)
- ATAD2 (ATPase family AAA domain containing 2)
- TJP1 (tight junction protein 1)
- PSMD14 (proteasome 26S subunit, non-ATPase 14)
- KTN1 (kinectin 1)
- PSMD7 (proteasome 26S subunit, non-ATPase 7)
- EIF5B (eukaryotic translation initiation factor 5B)
- NKTR (natural killer cell triggering receptor)
- LUC7L3 (LUC7 like 3 pre-mRNA splicing factor)
- RPS7 (ribosomal protein S7)
- TPM3 (tropomyosin 3)
- VMP1 (vacuole membrane protein 1)
- DNAJC21 (DnaJ heat shock protein family (Hsp40) member C21)
- KIF18B (kinesin family member 18B)
- ARL6IP1 (ARL6 interacting reticulophagy regulator 1)
- SRRM1 (serine and arginine repetitive matrix 1)
- NUP58 (nucleoporin 58)
- BNIP3L (BCL2 interacting protein 3 like)
- DOCK5 (dedicator of cytokinesis 5)
- PRPF40A (pre-mRNA processing factor 40A)
- EFNA5 (ephrin A5)
- ID2 (inhibitor of DNA binding 2)
- LOC102724023 (glutamine amidotransferase class 1 domain containing 3B)
- GBE1 (1,4-alpha-glucan branching enzyme 1)
- ERBB4 (erb-b2 receptor tyrosine kinase 4)
- TMBIM6 (transmembrane BAX inhibitor motif containing 6)
- RUNX1 (RUNX family transcription factor 1)
- FOXM1 (forkhead box M1)
- ROCK1 (Rho associated coiled-coil containing protein kinase 1)
- DUSP6 (dual specificity phosphatase 6)
- CHD1 (chromodomain helicase DNA binding protein 1)
- CEP70 (centrosomal protein 70)
- NUSAP1 (nucleolar and spindle associated protein 1)

Decreased expression (100):
GAPDH, MMP12, SEMA3A, ALDH1A1, ERRFI1, AHNAK, PDE4D, EHBP1, ACTG1, RPL35A, SMURF2, EIF1, CLDN1, CUBN, SLC2A3, VIM, HMGA2, HSPA5, ASPH, SEMA3C, SCD, NHSL1, TAS2R14, ATP5F1B, IFIH1,
ZNF217, TXNRD1, AKAP12, UBC, RPS6, RPL34, BCHE, FBXO11, NDUFV2, GNB1, TM4SF1, MDM2, MGAT4C, RAB10, LOC112694756, EEF2, S100A10, KDM3A, MACF1, CXADR, HSPD1, TMEM123, ANXA1, SLC38A2, JMJD1C,
GNAS, LMO7, PCDH7, ZNF804A, USP53, SLC38A1, HNRNPA2B1, ADGRG6, PCNP, CANX, S100A6, KRR1, PGK1, CDH12, RSL1D1, HERC4, EGLN1, ANKRD12, RASAL2, PITPNC1, RTN3, RERE, RPL23, PABPC1, EIF4A2,
CDK12, TPT1, NABP1, RPLP1, RPL38, DPYD, MAP1LC3B, YWHAE, STARD4, TUBB, DST, TMSB10, ITGB1, RPL32, NF1, HSPB1, ELP4, DCBLD2, GASK1B, RPLP0, H1-0, RBM39, GARS1, CDC42SE2, CCDC47

Gene list: Trifluridine_A-427
Trifluridine perturbation in A-427 cell line (Tahoe Therapeutics)
